BRD3OS
Homo sapiens, CM4AI KOLF21J CRISPRi Gene Perturbation Atlas, Harmonizome

Up-regulated genes (200):
STING1, DTD1, ADAM2, SLC9C2, NEURL3, GSC2, CD34, TRAPPC1, NMBR, TSLIG3B, KISS1, GJD2, SIGLEC11, ALOX15B, FOXD1, GDE1, H3C14, ITGB2, SEZ6L, CER1, ATP1A4, GABRB1, SMLR1, GOLGA6D, CATIP,
KLHL1, GPR132, SKAP2, SMCO3, SPEF1, HAUS6, MYH1, ESPNL, IL1A, ANGPTL6, MRPS21, ATOH7, AIRE, MKS1, P2RX1, FUT3, IFNK, ANKRD22, KRT3, NOX1, LDHA, CAMK2N2, METTL18, ARR3, LRRC10B,
BCO1, CD22, CLDN14, YY2, TLE5, SPINK4, PABPC1, FOXI2, FOXD3, SIGLECL1, CALHM4, TEKT2, CEACAM21, PLCXD3, RASL11B, ABCA4, POLE, ZP1, SPINT1, SCRT2, GNA15, ELAC2, LIPN, FBXO40, KLK14,
PLA2G4D, GLOD4, ZDHHC4, METRN, CCR8, COX6A2, GUSB, PCDHB13, ZNF534, UTS2R, SLC22A8, S100A2, AVPR2, NDUFA8, CUL7, SLC46A2, ANKRD30B, MEP1A, NUTM2G, ENKUR, GALNT15, LNP1, ANKK1, MVD, TBC1D28,
ART4, CHST5, SAMD11, BNIP5, PTH, C17orf107, CBX8, MORN5, SCG2, LGALS12, MXRA8, FUNDC2, SHCBP1L, CTSF, CST7, CCNI2, NPPB, ATP6V1H, PRSS54, MAGEA2B, TLR7, AOC1, CRX, MYH8, PRICKLE4,
ST8SIA4, ARSI, PECAM1, NXPE1, COXFA4L2, FAM209B, PCGF5, NLRP10, KLRF1, INTS6, NPIPA8, AWAT1, SFXN3, ASCL2, AKR1B15, HPX, FSHR, GOLGA8K, BAG2, ACLY, TMPPE, GATA1, SLC25A28, CELA3B, PABPC1L2A,
C17orf78, MTMR2, SLC7A9, CPAP, OLIG3, MS4A18, RIMBP2, CCDC187, CEP295NL, DUOXA1, MPL, IL16, MYO1G, PPP1R13B, CRYGN, PSORS1C1, IHO1, KNOP1, BET1, PTGIR, NTAQ1, ZNF276, MAP3K7, DRC5, PON1,
GGT6, HKDC1, BTBD16, ZSCAN5B, PTK6, RASL10A, PLGLB2, SCNN1B, ZNF705A, SKIC3, FEZF2, HMX1, CATSPER3, SPIN4, GPR12, RASSF4, ZNF396, LRRC24, GYG2, PGM5, FAM47E, CTAG2, MBD3L1, PLEK2, IL1R1
